Organism: Homo sapiens
Source: Harmonizome dataset CMAP Signatures of Differentially Expressed Genes for Small Molecules
Set type: small molecule perturbation
Association: gene-small molecule associations by differential expression of gene following small molecule perturbation
Measurement: gene expression by microarray

Increased expression (98):
ADGRB2, ALDH1B1, ALDOB, APOM, ARHGAP26, ARHGAP35, ASPN, ATF7IP, BICD1, CALHM2, CCDC7, CDKN1C, CLMN, COL6A1, CTNND2, DAPK3, DHRS12, DHRS9, DIAPH1, DNAJA4, DVL2, EPS8L1, ERN2, EXPH5, FAT2,
FBXL7, FUT6, FYB1, GABRA2, GRIK5, HCG4B, HLCS, HOXB2, HOXC5, ICA1, IDUA, IFNB1, IGL, IL11RA, IL36G, ITGB6, KCNJ5, KCTD14, KDM4C, KDM8, LOC390998, LRCH1, LRRK1, MAPK7, MPPE1,
MSL3, MST1, MYL4, NEK9, NFATC3, NPFF, OAS1, PBX1, PDE12, PDE4DIP, PLXNA3, PODXL2, POM121, PPP2R1B, PTAFR, PTCRA, PTGES, RAP1GAP, RETREG1, RGS12, RNF208, ROM1, RPL35A, SEMA3F, SGSM3,
SIRT4, SIX3, SNAPC4, SPINK5, STX7, TAOK1, TAPBP, TBC1D22A, TLN2, TLR2, TMPRSS4, TNFSF4, TNK2, TRPM4, TSPOAP1, TTC38, TUBA3C, UPF3A, VAMP1, VNN1, ZBTB20, ZER1, ZNF614

Decreased expression (100):
ACTR3B, ADAM23, ADPRM, AIRE, ALG12, ANKFY1, APBB1, ARHGEF17, ARHGEF26, ARRB2, ATP8B2, BMP4, C1orf105, CACNA2D1, CARD8, CBX8, CCDC198, CLIP4, CNKSR2, CNNM1, COBL, CSF1R, CUZD1, DCAF13, DCLRE1B,
DLL3, ENTPD7, EPN1, FGF22, GID4, GNA15, H1-4, H1-6, H2AC14, H4C4, HNRNPA3P1, HOXB9, HOXC8, HSPA1L, IFIT2, IL32, IL7, INO80D, IREB2, KIFC3, KLK7, LMAN1, LOC202181, LYRM9, MANEA,
MC1R, MCC, MEGF6, METTL16, MFSD6, MICALL2, NEAT1, NHEJ1, NSD3, NUS1P3, ORC1, OSBP2, OSMR, PGAP6, PICK1, PTPRH, PWAR5, RAB40AL, RABL6, RALGPS2, RGCC, RNF126P1, RUNDC3B, SAYSD1, SEC61A2,
SENP7, SERPINB2, SH3GL2, SLC2A9, SLC5A2, SMPD2, TAGLN, TCEAL2, THOP1, TLX3, TMA16, TMEM156, TNFRSF17, TNFSF9, TNS2, TRDMT1, UGT8, WDR25, ZBTB3, ZNF268, ZNF484, ZNF675, ZNF711, ZNF76, ZW10

Gene list: PF-00562151-00-5959
